AD-11-FZ23_10uM
Homo sapiens, Harmonizome dataset NIBR DRUG-seq U2OS MoA Box Gene Expression Profiles

Dose=10uM, Alfuzosin, alpha1-Adrenoceptor Antagonists targeting ADRA1B (Novartis, 2092)

Link: https://pubchem.ncbi.nlm.nih.gov/compound/2092
Set type: drug perturbation
Association: gene-drug perturbation associations by differential expression of gene following drug perturbation
Measurement: gene expression by RNA-seq

Increased expression (34):
PDIA4, MYL6, FKBP1A, APRT, CSNK2B, UBC, RBP1, FAU, PRRX2, TIMM8B, C19orf33, RPS15, NDUFA11, MRPL23, KRT81, COX8A, FNDC1, CRYAB, ROMO1, ATP6V0B, MYL2, SNRPD2, MRPL30, HDAC2, KISS1,
NDUFB7, TAGLN, UBA52, HDAC5, TIMP1, RPL37A, MRPL52, FES, TNNI3

Decreased expression (22):
PIP5K1A, TMED10, ABHD10, ELMO2, TIAL1, TARS2, ELAVL1, LZIC, EPDR1, ELOA, CENPN, C8orf76, TMEM184C, DHRS2, RFX2, COPS7A, GAREM2, QKI, FASTKD2, PRIM2, CRELD2, ERH
